# A549 BMS-911543 1ΜM 24H

Organism: Homo sapiens
Source: Enrichr library Sciplex Drug Perturbation Signatures 2025
Set type: genes differentially expressed after treatment with a drug or compound
Resource: https://jaspar.elixir.no/

Up-regulated or higher (499):
TNFRSF10A, EGFR, ZNF875, NVL, DNAJC9, CFDP1, ZDHHC5, ZNF565, ARID2, TEAD1, LASP1, PPP2R5E, RCAN3, COXFA4, COX4I1, PCGF5, MTDH, KIFC3, EBF1, SNAP25, CCT2, SOCS4, TANGO6, SLC38A1, SMC6,
RPS24, NELFE, FOXN2, GALNT10, ATP8B1, ASH1L, UBR5, TAF1D, MCM6, KRT8, KDM4C, TMBIM6, DCLK2, DCTN1, LOC112694756, TOP6BL, CENPE, ZBTB35, NCAPD2, GTSE1, RRBP1, KRT18, SGO2, ERO1A, ALDH3B1,
CTSD, NUCB1, STT3B, TPX2, SLC38A10, NRG2, GLS2, NFATC3, SNRPA, CFH, ANAPC11, NAA50, TTC3, PWWP2A, ANXA7, ANKRD33B, CPLX2, MUSK, COX8A, INO80, DSCAM, PYGB, APMAP, ABTB2, MAP4,
BRAF, PTK2, LNPEP, TGFBR3, NCKAP1, VEZT, FBXW2, SLC23A1, TBK1, XBP1, PCED1B, PIK3C2A, RANBP2, BASP1, MRPL13, SLC12A2, RAD9A, EIF3D, KPNA3, RRP36, COP1, HDAC8, BRCA1, GABRB3, PHLPP2,
TPI1, UQCRC2, ARIH1, DAD1, MKI67, FEZ2, ESYT2, WNK1, MMAB, LAPTM4A, RNF19A, STIM1, ALCAM, PPP1R13L, ATP5F1E, NHP2, TM7SF3, ELP5, EIF1, CORO1B, AGL, WAPL, RPL8, BTN3A3, SCARA5,
SCYL1, GAN, ANXA1, PCBP2, PEMT, NPAS2, PTMA, PKM, UBTD2, CADM2, GNL2, P3H4, WDR33, PLBD2, RPS9, SCMH1, ABCC5, CLSPN, PFN1, HM13, CUL5, CALM3, P4HA1, GPATCH4, LAMP1,
EIF4E, CHCHD10, HELZ, CLPTM1, LANCL1, TFAM, BANF1, ATP2B4, LATS1, RBM47, ENTR1, TRAPPC10, ACSL3, CTNNA3, LMBR1, SEZ6L2, SMURF2, TOP3A, FOXK2, MAP2K3, ADAR, HCFC1, PACS1, HSPA4, ABHD12,
UROS, POTEF, VPS72, GATAD2B, CTDSPL2, COX10, SIK3, RPS8, DHCR7, SPINT2, POLR2A, CDC42, HSP90AA1, FTSJ3, NUDT1, TMEM164, ENSA, UBB, POLR1A, ANXA2, CAPNS1, PPP1R9A, GCLC, ICMT, INTS3,
CD151, NME1, PAXBP1, GOT2, CSTF3, KIF22, LRRFIP1, CASK, EIF4B, NAA15, NAA25, KHSRP, SLC47A1, DEPDC5, PPP6R3, EEA1, SLX4IP, CD81, ADI1, DCTN2, SPG7, TMEM41B, OS9, AUP1, ABTB3,
HMOX1, TANC1, XXYLT1, WDR73, ALDH1A1, MYLIP, UGDH, ERGIC1, CPT1A, USP48, SLCO3A1, H2AZ1, ALDH3A1, LGR4, PDS5B, ST7L, NUP37, ANXA4, FXYD2, AKR1B10, COX7A2, EIF3K, ZNF431, NCAPG2, OGDH,
TNS3, PTP4A2, NDUFA13, P3H1, HNRNPAB, RREB1, G3BP1, EPC2, EVA1C, MAPRE1, FTH1, ZMAT4, PLXNA2, SCAMP2, BTRC, EML4, PDIA4, MAML1, SMAD3, PARN, DDA1, VIM, WDR43, UBE2E1, ITSN1,
MRTFA, HLA-E, ZNRF2, PALLD, H3-3B, HEXB, KAT6A, NSRP1, ATP5MF, MRPL41, ATP1B3, PRKD2, CHD9, DESI2, TIMP1, AKR1C1, THADA, STOX2, PRRC2B, MYO18A, PPP1R13B, TRIP12, VTI1A, CENPB, FMN1,
LMAN2, VOPP1, PSEN1, FRMD5, DDX54, GSK3B, DDX46, RPL37, TRAP1, SH3KBP1, GNPDA1, FIGN, KPNA4, RBM14-RBM4, RNF24, SELENON, SLC2A1, ZBTB11, TEAD4, METTL2A, POF1B, NFATC2IP, ASB9, LSM14A, SEC14L1,
BAG6, PARP16, GAPDH, DIAPH3, VDAC1, ITPA, RHOG, NHS, PRPF40A, SEC11A, APRT, LAMTOR1, FBXO36, CANX, CREBBP, FOXRED2, FAU, FASN, YWHAB, TRERF1, CPEB2, CAPZB, ASAP1, INTS10, DBF4B,
PDS5A, SYNE2, DHX36, LAMC1, ACLY, PUF60, PA2G4, CCND1, TMEM167A, STX8, RPLP0, SPOPL, ZFYVE9, RAB3GAP1, PRDM2, DNAJC22, AK1, NRDE2, PPA1, MED29, FLNA, AKR1C2, GMCL1, RAB10, MYOF,
ZNF331, RAD23A, SEC24B, RPL37A, RPS19, UBAC2, RPN2, DIDO1, BLVRA, SQSTM1, GKAP1, RPS3, SOCS6, DAPK3, SNX14, FTL, RILPL1, PLPP1, NCLN, GRB2, RBBP4, PRKCA, UPF2, RTN3, UBL4A,
IRF2BP2, FAM114A1, TAGLN2, YEATS2, IPO9, GLI2, SLC7A5, RYK, UBAP2L, GALNT15, CCT3, SPTBN4, SFT2D2, CHORDC1, KRT7, KRT81, TRIM9, PRELID1, MTUS1, PTRH2, ADRM1, CHST11, PPP1R21, TUBB, PLAGL1,
ACTN4, CDIN1, SPTLC2, EMC10, RAPGEF1, MAP3K5, SNX4, PPA2, DDX42, ENOSF1, RPLP1, PCYOX1, SEL1L, IQGAP2, BLVRB, AGR2, NCBP3, CD44, MRPL45, DDOST, HMGA2, RPAP2, AREG, GRAMD1A, LSAMP,
CENPF, POLDIP2, AMBRA1, BCL2L1, CHKA, AP2S1, WDR70, BSG, UBE2D3, DIAPH1, PHKA2, FGFR1, CRK, EIF2A, FAM169A, MLYCD, TKT, PPIP5K2, MPRIP, CALM1, ZC3H13, C1QBP, ZNF251, EEF2K, ZDHHC24,
ARHGAP21, CCT5, EIF3I, TRPM7, BTBD2, ANKH, MISP, PPP2R3C, WDFY3, PTCD3, RPS6KB1, KCTD9, ASF1B, SLC25A12, ATP10A, YAF2, PTPRJ, ELOVL1, NFE2L1, ZNF367, CCNT1, IGFBP3, CHAF1A, TUFM

Down-regulated or lower (500):
ABCC1 ABCC3 ABHD18 ACTR3 ADAM17 ADAM32 ADGRA3 ADGRG6 AGAP1 AHCTF1 AHI1 AHNAK2 AKAP10 AKAP9 ALDH2 ALDH3A2 ANK3 ANKIB1 ANKMY1 ANKRD11 ANKRD17 ANKRD28 ANO10 ANTXR1 APBB2
APP ARF4 ARFGEF1 ARHGAP1 ARHGEF2 ARHGEF28 ARID1B ARL15 ASCC3 ASPH ASPM ATAD2 ATAD2B ATAD5 ATG5 ATOSA ATP6V0E1 ATRN ATXN2 ATXN7L1 AUTS2 BAIAP2L1 BAZ1B BCAS3 BCLAF1
BPTF BRD4 BRIP1 BTBD7 C2CD3 CACNA1D CACNA2D1 CAMSAP2 CAPRIN1 CBR4 CCNB1IP1 CD109 CDC42BPA CDK12 CDKL5 CDR2 CEMIP2 CEP295 CEP350 CEP95 CERT1 CHCHD3 CHD1L CHD6 CHFR
CLDN2 CLIP2 CLIP4 CLMN CLTC CMTM8 CNOT10 CNTN1 CNTNAP3B COG4 COG7 COL4A3 COL4A5 COMMD10 COMT CP CPEB4 CPNE8 CSGALNACT1 CSPP1 CTPS1 CUX1 CYB5B CYRIB DAPK1
DDX5 DDX52 DENND4A DENND5B DHDDS DHX29 DHX33 DIP2C DLG1 DLGAP4 DNAJC5 DOCK5 DOCK8 DPP8 DST DUSP16 DUSP4 DYNC1H1 DYRK1A E2F3 EEF1B2 EEF2 EFCAB14 EFNA5 EFTUD2
EHBP1 EIF3A EIF4G3 ELF2 ELL2 ELMO1 EPAS1 EPB41L1 EPS8 ERC1 ERC2 ERI3 EZR FAF2 FAM177A1 FAR1 FARP1 FBH1 FBXL20 FBXO42 FBXW7 FCGBP FGD6 FHIT FLNB
FMNL2 FN1 FNDC3B FOSL1 FOXP1 FRMD3 GART GBE1 GEN1 GFM2 GIGYF2 GINS1 GLIS3 GOLGB1 GPAA1 GPATCH8 GPC6 GPCPD1 GPR75-ASB3 GPRC5A GRAMD1B GSR GULP1 HACD3 HDGF
HDLBP HERC2 HIBCH HIF1A HKDC1 HNRNPC HNRNPUL1 HOOK3 HSPA9 IDI1 IGF2BP3 IGFBP4 IGSF1 IMMP2L INTS14 INTS7 IPO7 IQGAP1 IRS1 ITCH ITGA2 ITGA3 ITGB4 ITGB5 JMJD1C
JPT1 KANK1 KATNBL1 KDM5A KIF13B KLF13 KLHDC10 KYNU LARP1 LIMCH1 LIMD1 LIN9 LONP2 LPGAT1 LPP LRBA LRP10 LRP6 LRPPRC LTBP1 LUC7L3 LYN MACROD2 MAGI2 MAML3
MAN2C1 MAP1B MAP3K20 MAP3K3 MAP4K3 MARK3 MAST4 MASTL MBD4 MBD5 MCTP1 MCU MDM2 MEGF8 MELTF METAP2 MGST3 MINDY2 MKLN1 MLEC MLLT3 MPHOSPH9 MPP3 MRPS35 MSI2
MSL1 MTF2 MTRFR MUC5B MYO10 MYO1B MYO5C MYO6 NAMPT NAP1L1 NAPG NBEAL1 NCOA2 NCOA3 NDUFAF6 NEDD4 NEO1 NF1 NFE2L2 NFIA NFX1 NNT NOSTRIN NOVA1 NPEPPS
NPLOC4 NR2C1 NR6A1 NRBP1 NRG1 NSD1 NSMCE2 NSMCE4A NT5C2 OSBPL10 OSBPL9 OSMR OSTM1 PABPC1 PAK4 PARD3 PARP4 PCDH9 PCDHB16 PCNX2 PCNX4 PCSK6 PDE10A PDE3A PDE4B
PDE4D PDGFD PDIA3 PDLIM5 PDPR PDZD8 PER2 PHLDB2 PHYKPL PIGU PIK3CB PISD PKP4 PLAUR PLCB4 PLCE1 PLEC PLEKHH2 PLOD2 PLS3 PLXND1 PMEPA1 PPM1H PPP1CC PPP1R12A
PPP3CA PRICKLE2 PRKX PROCR PRRC2C PSD3 PSMB1 PSMD5 PTPN12 PTPRM R3HDM1 RAB33B RAB3GAP2 RAB6A RAB7A RABEP1 RAD18 RAD51B RALGAPA1 RAP1GAP2 RBFOX3 RBM20 RBM28 RBM6 RCOR1
REEP3 RELCH RERE RESF1 REV3L RFX7 RGS17 RICTOR RIN2 RNF13 RNF145 ROCK1 RORA RPL29 RPL32 RPL6 RPL7L1 RPS17 RPS6KA3 RPSA RPTOR RSBN1L RSRC1 S100A4 S100A6
SCAF11 SCD SEC13 SELENOI SERF2 SERPINA2 SESTD1 SETX SGCE SH2D4A SH3D19 SHANK2 SINHCAF SIPA1L3 SKIC3 SLA2 SLC25A2 SLC35F3 SLC38A2 SLC38A6 SLC39A6 SLC41A2 SLC6A6 SLC7A11 SLC9A8
SLTM SMAD2 SMARCC1 SMCHD1 SMG1 SMG6 SMU1 SMYD3 SND1 SNX29 SOD2 SON SOS1 SOX4 SPAG9 SPATS2 SPRED2 SPTAN1 SPTBN1 SRBD1 SRRM2 SRSF4 SS18L1 SSH1 SSH2
STAT3 STRBP STRN3 SVIL SYT1 SYT17 TACC2 TAF1 TAOK3 TBC1D22A TBC1D8 TBL1X TBX18 TCERG1 TCF20 TCF25 TESC THSD4 TM4SF1 TMC5 TMED3 TMEM117 TMEM120B TMEM135 TMEM65
TMOD3 TNFAIP8 TNFRSF10B TNFRSF21 TNPO1 TNRC18 TNRC6B TPR TPRG1 TRAPPC9 TRPC1 TSG101 TTBK2 TTC6 TUBD1 TULP4 TXNDC12 TXNRD1 UBA2 UBASH3B UBE3C UBR4 UCHL1 URI1 USP3
USP9X UTRN VASP VCAN VMP1 VPS13B VPS35L WDR26 WDR76 WWC1 WWOX XPO1 XPOT XRN1 YARS2 YBX1 YIPF4 YLPM1 YWHAZ ZMYND8 ZNF146 ZNF217 ZNF518A ZNF532 ZNF609
